Organism: Homo sapiens
Source: Harmonizome dataset NIBR DRUG-seq U2OS MoA Box Gene Expression Profiles
Set type: drug perturbation
Association: gene-drug perturbation associations by differential expression of gene following drug perturbation
Measurement: gene expression by RNA-seq

Increased expression (91):
RPS15 FAU ROMO1 GSTP1 RPL37A NDUFB10 NDUFA11 RPL18A UBC RPS7 SLC25A6 SSR4 SNRPD2 S100A2 BLVRB MLF2 RPS5 RPLP2 ATOX1 POLR2F POLR2L PSMB3 S100A6 CDC20 NDUFA3
RPS27 RPL15 TMEM258 RPL28 COX8A ZNRD2 MRPL52 TMEM9 MYL2 PYCR1 PSMB6 APEH UQCR11 TIMP1 RPS14 C19orf33 PCSK7 C12orf57 CD59 SLC25A19 LGALS1 RPS3 RPLP0 EIF5AL1 TRAP1
NDUFA9 TAGLN SCYL1 RBM38 INO80D DNPH1 UQCC3 RPS29 HSD17B10 ISG15 PSME2 MS4A15 COX5B COX6B1 MVP RPP21 TSTD1 MYDGF HSPA8 NME1 RASL10A EIF4E2 IMPDH2 CHURC1-FNTB RPL38
HSPB1 HHATL RUVBL2 MRPS21 PTRHD1 SMARCD2 RPL31 P4HB ALPL GSDMD ECI1 NSUN5 TMBIM6 SNRPB FAM50A MT1E

Decreased expression (146):
- KIAA0319L (KIAA0319 like)
- HNRNPD (heterogeneous nuclear ribonucleoprotein D)
- YBX3 (Y-box binding protein 3)
- PKM (pyruvate kinase M1/2)
- YBX1 (Y-box binding protein 1)
- DHRS2 (dehydrogenase/reductase 2)
- SLBP (stem-loop histone mRNA binding protein)
- POTEF (POTE ankyrin domain family member F)
- GHDC (GH3 domain containing)
- PTDSS1 (phosphatidylserine synthase 1)
- HNRNPAB (heterogeneous nuclear ribonucleoprotein A/B)
- ERH (ERH mRNA splicing and mitosis factor)
- TMEM106C (transmembrane protein 106C)
- SNX6 (sorting nexin 6)
- CELF1 (CUGBP Elav-like family member 1)
- RPL29 (ribosomal protein L29)
- PPM1G (protein phosphatase, Mg2+/Mn2+ dependent 1G)
- CBX1 (chromobox 1)
- CMAS (cytidine monophosphate N-acetylneuraminic acid synthetase)
- EIF4G2 (eukaryotic translation initiation factor 4 gamma 2)
- RPL4 (ribosomal protein L4)
- RPS8 (ribosomal protein S8)
- PTMA (prothymosin alpha)
- WIPI2 (WD repeat domain, phosphoinositide interacting 2)
- SRSF3 (serine and arginine rich splicing factor 3)
- PSMD9 (proteasome 26S subunit, non-ATPase 9)
- HNRNPM (heterogeneous nuclear ribonucleoprotein M)
- ACTN1 (actinin alpha 1)
- DNMT1 (DNA methyltransferase 1)
- ID1 (inhibitor of DNA binding 1)
- ARL6IP5 (ARF like GTPase 6 interacting protein 5)
- BRD9 (bromodomain containing 9)
- CFAP20 (cilia and flagella associated protein 20)
- PPP6R3 (protein phosphatase 6 regulatory subunit 3)
- SRSF9 (serine and arginine rich splicing factor 9)
- RAB5IF (RAB5 interacting factor)
- TARDBP (TAR DNA binding protein)
- ESYT1 (extended synaptotagmin 1)
- GADD45A (growth arrest and DNA damage inducible alpha)
- XPO1 (exportin 1)
- EIF1 (eukaryotic translation initiation factor 1)
- TMED9 (transmembrane p24 trafficking protein 9)
- TXNDC5 (thioredoxin domain containing 5)
- LAMTOR5 (late endosomal/lysosomal adaptor, MAPK and MTOR activator 5)
- SMTN (smoothelin)
- KPNA1 (karyopherin subunit alpha 1)
- HNRNPR (heterogeneous nuclear ribonucleoprotein R)
- RXYLT1 (ribitol xylosyltransferase 1)
- PPIB (peptidylprolyl isomerase B)
- UBAP2 (ubiquitin associated protein 2)
- STMN1 (stathmin 1)
- CYCS (cytochrome c, somatic)
- UBE2E3 (ubiquitin conjugating enzyme E2 E3)
- NTAN1 (N-terminal asparagine amidase)
- NTM (neurotrimin)
- UBR5 (ubiquitin protein ligase E3 component n-recognin 5)
- FERMT2 (FERM domain containing kindlin 2)
- MTCH1 (mitochondrial carrier 1)
- EMP1 (epithelial membrane protein 1)
- BID (BH3 interacting domain death agonist)
- SRSF8 (serine and arginine rich splicing factor 8)
- FOXF2 (forkhead box F2)
- BCAP31 (B cell receptor associated protein 31)
- MRPS2 (mitochondrial ribosomal protein S2)
- SERF2 (small EDRK-rich factor 2)
- ZNF185 (zinc finger protein 185 with LIM domain)
- ABCD4 (ATP binding cassette subfamily D member 4)
- TLN1 (talin 1)
- BNIP3L (BCL2 interacting protein 3 like)
- USP47 (ubiquitin specific peptidase 47)
- ZBED1 (zinc finger BED-type containing 1)
- RTF2 (replication termination factor 2)
- TUBB6 (tubulin beta 6 class V)
- ERBIN (erbb2 interacting protein)
- WSB2 (WD repeat and SOCS box containing 2)
- LARS2 (leucyl-tRNA synthetase 2, mitochondrial)
- PPFIA1 (PPFI scaffold protein A1)
- RAB8B (RAB8B, member RAS oncogene family)
- ATP6V0C (ATPase H+ transporting V0 subunit c)
- RPL34 (ribosomal protein L34)
- PCLAF (PCNA clamp associated factor)
- MAT2A (methionine adenosyltransferase 2A)
- MYH10 (myosin heavy chain 10)
- PGK1 (phosphoglycerate kinase 1)
- RECQL4 (RecQ like helicase 4)
- HRNR (hornerin)
- TWIST2 (twist family bHLH transcription factor 2)
- TMEM126B (transmembrane protein 126B)
- TAF9 (TATA-box binding protein associated factor 9)
- POLR1A (RNA polymerase I subunit A)
- PGM1 (phosphoglucomutase 1)
- WHR1 (winged helix repair factor 1)
- MPLKIP (M-phase specific PLK1 interacting protein)
- CDR2 (cerebellar degeneration related protein 2)
- NFKBIA (NFKB inhibitor alpha)
- SMAP1 (small ArfGAP 1)
- PPP4R1 (protein phosphatase 4 regulatory subunit 1)
- SMIM10L1 (small integral membrane protein 10 like 1)
- IFT20 (intraflagellar transport 20)
- SPTAN1 (spectrin alpha, non-erythrocytic 1)
- RPL9 (ribosomal protein L9)
- NME4 (NME/NM23 nucleoside diphosphate kinase 4)
- JSRP1 (junctional sarcoplasmic reticulum protein 1)
- ALG2 (ALG2 alpha-1,3/1,6-mannosyltransferase)
- CTCF (CCCTC-binding factor)
- AP3S1 (adaptor related protein complex 3 subunit sigma 1)
- HERC2 (HECT and RLD domain containing E3 ubiquitin protein ligase 2)
- RPL6 (ribosomal protein L6)
- CCDC47 (coiled-coil domain containing 47)
- SUPT6H (SPT6 homolog, histone chaperone and transcription elongation factor)
- RPS4X (ribosomal protein S4 X-linked)
- TPX2 (TPX2 microtubule nucleation factor)
- SPG21 (SPG21 abhydrolase domain containing, maspardin)
- ILF2 (interleukin enhancer binding factor 2)
- NFKB1 (nuclear factor kappa B subunit 1)
- ADGRA3 (adhesion G protein-coupled receptor A3)
- JPT2 (Jupiter microtubule associated homolog 2)
- PCBP1 (poly(rC) binding protein 1)
- CCN2 (cellular communication network factor 2)
- MESD (mesoderm development LRP chaperone)
- WDFY3 (WD repeat and FYVE domain containing 3)
- RPL23A (ribosomal protein L23a)
- TERF2 (telomeric repeat binding factor 2)
- OSBPL9 (oxysterol binding protein like 9)
- FEN1 (flap structure-specific endonuclease 1)
- OTUB1 (OTU deubiquitinase, ubiquitin aldehyde binding 1)
- DUSP18 (dual specificity phosphatase 18)
- LIN9 (lin-9 DREAM MuvB core complex component)
- RPL3 (ribosomal protein L3)
- SEPHS1 (selenophosphate synthetase 1)
- UBE2D2 (ubiquitin conjugating enzyme E2 D2)
- CCNYL1 (cyclin Y like 1)
- SCPEP1 (serine carboxypeptidase 1)
- ATP6V0D1 (ATPase H+ transporting V0 subunit d1)
- SF1 (splicing factor 1)
- C11orf58 (chromosome 11 open reading frame 58)
- SPC24 (SPC24 component of NDC80 kinetochore complex)
- HNRNPA2B1 (heterogeneous nuclear ribonucleoprotein A2/B1)
- NDN (necdin, MAGE family member)
- PLAU (plasminogen activator, urokinase)
- PSMB9 (proteasome 20S subunit beta 9)
- REEP4 (receptor accessory protein 4)
- WAC (WW domain containing adaptor with coiled-coil)
- SFSWAP (splicing factor SWAP)
- AAGAB (alpha and gamma adaptin binding protein)
- KLF10 (KLF transcription factor 10)

Gene list: CC-15-MK46_10uM
Dose=10uM, 6-Isopropoxy-9-oxoxanthene-2-carboxylic acid, PTGER2 antagonist targeting PTGER2 (Novartis, 119461)
Link: https://pubchem.ncbi.nlm.nih.gov/compound/119461
